# Treprostinil

Organism: Homo sapiens
Source: Enrichr library LINCS L1000 Chem Pert Consensus Sigs
Set type: genes differentially expressed after treatment with a drug or compound
Resource: https://maayanlab.cloud/sigcom-lincs/#/Download

Up-regulated or higher (244):
DHDDS, GPI, AKAP7, MYOF, PAX6, DKC1, BEX1, HOMER3, MCM2, ANXA11, TMSB15A, ISYNA1, ESPL1, TCERG1, FAM3C, PMM2, IFITM3, DLG5, KRT19, FBP1, B4GALT5, SNX10, CLDN10, MMP7, TBC1D8,
ANPEP, TMC5, POSTN, KCNN4, HNMT, SLC27A3, KIF3B, EREG, CALR, ABL1, RAB11FIP1, POLR2I, ENPP2, GALNT12, SORBS1, MLEC, SLC6A8, MAGEA12, ASRGL1, LAMP2, GDF15, AKAP12, NT5DC2, TRIB2, BCAP31,
ATP6AP1, CPM, COASY, SLC27A2, ZNF264, PSMD11, NES, PDP1, PDE4A, AGT, YBX3, ZEB2, CRISP3, KCNS3, KCNJ2, STK39, GUCY1A1, RRBP1, C2CD5, GRINA, DAB2, GPATCH8, DPP4, RHOBTB3, RCAN2,
ECM1, DLG3, PPM1H, MS4A3, APOC2, RTN2, CALM3, FAM13B, CPD, ALDH1A3, NBEA, SOWAHC, GATM, CTSA, GNA11, MBOAT7, PSMC3, TRMT2B, TMEM164, MTRR, LMO2, HDAC9, FNDC3B, LOXL2, SDF4,
CHI3L1, CSNK1E, NTS, SEZ6L2, MB, RPL10, FAM50A, ELANE, PTPA, CLU, SOCS2, STEAP3, MTCL1, TDRD12, CTSC, PTPRK, AZU1, EOGT, PLIN3, ORM1, DDX21, MMP9, TNFRSF21, KRAS, SEC14L1,
TIMELESS, ALDH1A2, DOP1B, ADO, CARD10, PSME3, NPY, MPO, S100A8, MME, SEMA5A, SPATS2L, AHCY, FOSL1, MGLL, FAM222B, TCEA2, MPP1, KRT18, KRT23, SLC15A2, ACTC1, ACTG2, AUTS2, NACC2,
USP13, PLIN2, LYZ, GTSE1, MAGEA6, PHLDA1, NXT2, HBS1L, WEE1, HBZ, CES1, CLIP2, SERPINA1, CAMSAP1, HNRNPL, ECHDC2, ZNF652, SUV39H1, CAMK2N1, AZGP1, MXRA7, ABCC10, FSD1, STX3, DLK1,
SRC, PDLIM1, CASP2, SPDEF, NPRL2, TMEM63A, ADM, BSG, QSOX1, PBX3, CDK6, SLC5A6, PROM1, CDC20, PER2, ZYX, FBN2, STAG2, TMEM158, PVALB, FABP6, SERPINA3, PLAGL1, PPP2R5E, PXDN,
CHD7, MYB, NETO2, ATP2A3, UBAC1, RFC2, FANCG, HUWE1, ABCA1, FKBP1B, CEACAM6, MTMR1, FAM149A, RASGRP1, CLTA, IKZF1, MCM7, CCDC81, UBE2E3, PRKAR2B, MAOB, SATB2, CHST1, FXYD3, RTL8C,
MOCOS, COL4A5, GOLGA8A, FPGS, DKK1, GINS2, EDN1, BCL2L1, IRAK1, IDH2, SLC39A6, DACH1, ELF3, OGFOD3, C4BPA, PODXL, UQCRC1, MAGEA3, CA2

Down-regulated or lower (245):
ABAT, ABCG2, AHNAK, AKR1B10, ALDH3A1, ANXA3, AOC1, AOPEP, APOD, AQP1, ARG2, ARHGAP29, ARHGEF3, ATP6V1D, BAALC, BANK1, BASP1, BCHE, BCL11B, BEX3, BGN, BMP7, BST2, BTN3A3, C7,
CALCRL, CALD1, CALML3, CAP2, CCN1, CCN3, CCNB1, CCNG2, CD1E, CD27, CD3D, CD79A, CDC42EP3, CDH19, CDH6, CDKN3, CGRRF1, CHI3L2, CHPT1, CLDN1, CLEC2B, CLIC3, CLIC5, CLTB, CNN3,
COL11A1, COL8A1, COLEC12, COMP, CORO1A, CR2, CREB3L2, CSGALNACT1, CSRP1, CSTA, CTH, CTSK, CXCL14, CYP11B2, CYP1A1, DAPK1, DDIT4, DEGS1, DIPK1A, DNAJB1, DNAJB2, DNAJB9, DSC3, DSG1, DSG3,
DSP, E2F2, EDNRB, EFNA1, EGR3, EIF3E, ELOVL4, ELOVL5, ENDOD1, EPOR, ESD, ETNPPL, FADS2, FAM162A, FASTKD5, FGFBP1, FLG, FOSL2, FOXE1, GAS6, GATA6, GFOD1, GJA1, GLI2, GLTP,
GMFB, GMFG, GPR88, GPX3, HACD3, HLA-DMA, HLA-DPA1, HLA-DPB1, HLA-DQB1, HMG20B, HMGCS1, HMOX1, HSPA12A, HSPG2, ID3, IFI27, IFI44, IFI44L, IFIT1, IL11RA, IL15, IL1B, INHBB, IRF7, ITM2C,
KCTD12, KCTD5, KLF4, KLF5, KLK10, KLK11, KLK5, KLK6, KLK7, KLK8, KRT1, KRT14, KRT16, KRT17, KRT6A, KRT6B, KYNU, L1CAM, LAMB1, LEF1, LGALS8, LIPG, LMO3, LPAR6, LTB,
LY6D, LYRM4, MAFB, MAP1B, MATN2, MBNL2, MCCC2, ME1, MEOX1, MFAP2, MFAP5, MLLT3, MMP1, MOAP1, MTERF3, MX1, NAT1, NDRG1, NELL2, NFATC3, NKX2-1, NOTCH3, NSG1, PAWR, PBK,
PCP4, PEBP1, PEG3, PGGHG, PI3, PKP1, PLCE1, PLP1, PLS3, PMP2, PNOC, POU2AF1, PRELP, PTGDS, RAMP1, RDH11, RGCC, RGS10, RHOC, RIT1, RNF144A, RPL36AL, S100A10, SAMD4A, SCEL,
SDC2, SEL1L, SERPINB3, SERPINB4, SERPINB5, SGCE, SLC1A4, SLC39A14, SLC3A2, SLC48A1, SLC7A11, SORBS3, SPINK5, SPOCK2, SPON1, SPRR1A, SPRR1B, SPRR2B, SST, SYNDIG1, TBC1D31, TCEAL2, TCTN2, TGFBI, TGFBR2,
TIMM9, TM7SF2, TSC22D3, TSPAN31, TSPAN7, TUBB2B, TXNIP, UBE2B, UCHL3, UGT2B17, USP18, VAMP1, VPS28, WASHC3, WASHC4, WT1, YAP1, YME1L1, ZBED2, ZG16
